Organism: Homo sapiens
Source: Enrichr library LINCS L1000 Chem Pert
Set type: genes differentially expressed after treatment with a drug or compound
Resource: https://clue.io/

Up-regulated or higher (84):
BZW2, S100A11, TOB1, DEFB1, AQP1, TSPAN13, LSS, SEL1L3, DHCR7, XIST, DNAJC12, IL1R2, FBP1, TMT1A, PDCD4, GCNT3, NDRG1, SGK1, SPRR3, CSTA, SFRP1, TBX3, CYP51A1, PIK3IP1, IDI1,
LGALS4, H2AC6, BHLHE41, TM4SF1, IRS2, INSIG1, CD9, S100A14, TST, ITM2C, GLRX, TSPAN8, SERPINB1, CRYBG1, MAGEA3, GABRP, TMEM41B, CD55, KRT15, TXNIP, MT1E, KRT19, TACC2, KRT6B, TPP1,
TUBA1A, ERBB2, MSMO1, CHMP1B, WFDC2, SC5D, IFITM1, LDLR, LCN2, EHD3, ALDOC, AGR2, KRT18, MXI1, NAV2, SPINK1, MAFF, MEIS1, VNN1, FDPS, ADD3, MGLL, FADS1, SIGIRR, DHCR24,
HMGCS1, GSN, ABCC3, HTATIP2, DYNLT3, KRT8, H2BC12, SQLE, NSDHL

Down-regulated or lower (51):
- AK4 (adenylate kinase 4)
- BARD1 (BRCA1 associated RING domain 1)
- BUB1 (BUB1 mitotic checkpoint serine/threonine kinase)
- CCNA2 (cyclin A2)
- CCT4 (chaperonin containing TCP1 subunit 4)
- CD69 (CD69 molecule)
- CDC25A (cell division cycle 25A)
- CDK1 (cyclin dependent kinase 1)
- CDKN3 (cyclin dependent kinase inhibitor 3)
- CENPU (centromere protein U)
- CEP43 (centrosomal protein 43)
- CEP55 (centrosomal protein 55)
- COL3A1 (collagen type III alpha 1 chain)
- COPS3 (COP9 signalosome subunit 3)
- CRISPLD2 (cysteine rich secretory protein LCCL domain containing 2)
- CSE1L (chromosome segregation 1 like)
- DEK (DEK proto-oncogene)
- DLGAP5 (DLG associated protein 5)
- DTL (denticleless E3 ubiquitin protein ligase adapter)
- ENPEP (glutamyl aminopeptidase)
- GINS1 (GINS complex subunit 1)
- GINS2 (GINS complex subunit 2)
- HAT1 (histone acetyltransferase 1)
- HDGFL3 (HDGF like 3)
- HERC5 (HECT and RLD domain containing E3 ubiquitin protein ligase 5)
- HSPD1 (heat shock protein family D (Hsp60) member 1)
- IFIT1 (interferon induced protein with tetratricopeptide repeats 1)
- KIT (KIT proto-oncogene, receptor tyrosine kinase)
- LSM6 (LSM6 homolog, U6 small nuclear RNA and mRNA degradation associated)
- ME2 (malic enzyme 2)
- PBK (PDZ binding kinase)
- PHTF2 (putative homeodomain transcription factor 2)
- POLE2 (DNA polymerase epsilon 2, accessory subunit)
- POSTN (periostin)
- PSAT1 (phosphoserine aminotransferase 1)
- PTGER3 (prostaglandin E receptor 3)
- PXDN (peroxidasin)
- RANBP1 (RAN binding protein 1)
- RPS5 (ribosomal protein S5)
- SERPINE1 (serpin family E member 1)
- SHCBP1 (SHC binding and spindle associated 1)
- SNRPB (small nuclear ribonucleoprotein polypeptides B and B1)
- SPC25 (SPC25 component of NDC80 kinetochore complex)
- SRP72 (signal recognition particle 72)
- STMN1 (stathmin 1)
- TIMM9 (translocase of inner mitochondrial membrane 9)
- TIPIN (TIMELESS interacting protein)
- TNFAIP6 (TNF alpha induced protein 6)
- TNFSF10 (TNF superfamily member 10)
- TYRP1 (tyrosinase related protein 1)
- UGCG (UDP-glucose ceramide glucosyltransferase)

Gene set: LJP009 PC3 24H-KIN001-127-10
